Organism: Homo sapiens
Source: Enrichr library LINCS L1000 Chem Pert
Set type: genes differentially expressed after treatment with a drug or compound
Resource: https://clue.io/

Up-regulated or higher (115):
AASS ABCA1 ABCA5 ABCA6 ABHD2 ADRA1A AGRN AK2 ALDOB AMACR AMT AMZ2 ANKRA2 ANKRD12 APBB2 APEH APOE AQP1 ARHGEF3 ARPC2 ASB4 ASRGL1 ATP6V1E1 B3GALT1 BAP1
BBS4 BCAT2 BHLHE40 BHMT BNC2 C11ORF48 C2CD5 CAPZA2 CCDC106 CCL25 CD81 CD84 CDC40 CDH15 CDHR1 CDKN2A CDT1 CEP68 CEP72 CFH CHMP1B CLN3 CLU COL1A1 CRBN
CREB1 CREB3L1 CREBL2 CRY2 CT62 CYP2U1 DICER1 DMAC2L DNAI2 DNASE1L1 DTL DYNC2LI1 EDEM3 ENSA EP300 ERAP1 ERGIC3 ERLIN1 FBXL12 FOXJ2 GBX2 GLRA3 GNAI3 GSTM1 HEBP1
HEMK1 HERC6 HLF HLTF HNF4G HNRNPH2 HSP90B1 IRS1 KCND3 KCNK7 KHSRP LOXL1 LYRM1 MAP2K4 MBNL2 METTL4 MIA2 MPC2 MPIG6B NOSIP NQO2 NR0B1 NR0B2 NUP62 PKP3
PMM2 PROS1 PTK2B PTPN6 RBMX RPAP1 SH3BP5 SHTN1 SMC1A SYNGR3 TANK TMEM258 UBQLN2 VWA7 XYLB

Down-regulated or lower (168):
AAMP AANAT AASDHPPT ABCC8 ACRV1 ACTB ACTR5 ADAM5 ADCY1 ADGRA2 ADGRB1 ADI1 AFF1 AGXT ALDH7A1 AMD1 ANAPC5 ANK1 ANK2 ANKHD1 ANKLE2 ANKRD2 ANO10 APAF1 APPBP2
ARHGAP35 ARHGDIB ARHGEF40 ARL6IP4 ARMC8 ARSB ASB1 ASMT ATP2A3 ATP5MJ ATP6V0E1 ATP8B2 ATP9A BABAM2 BAHD1 BCAR3 BMP3 BTN3A1 C2CD2 CACNG1 CACNG2 CAPNS1 CAPRIN1 CCR1 CD24
CD47 CD7 CD80 CD84 CDC14A CDC16 CDH18 CDHR5 CDKL5 CENPA CES3 CLCNKB CLEC5A CLEC7A CLIC4 CNIH1 CNOT4 COA1 COCH COL4A6 COL5A1 COPZ1 COX7A2 COX7B CTRL
CTSE CTTN CUL4B DAXX DBN1 DBP DCAKD DEFB1 DEGS1 DENND1B DHX38 DUSP3 DYNLL1 EBP EED EGFR EID1 EIF4G1 EIF5A ELAVL1 EPB41L1 FBRS FBXW4P1 FKBP14 FOLH1
FTSJ1 FUBP1 FXYD3 GABBR2 GABRA5 GAPDH GAR1 GAS7 GATA3 GFI1B GGCX GM2A GPATCH3 GPLD1 GPM6A GPR161 GPX7 GUCA2B GUCY1A2 H2AC8 HAVCR1 HNRNPC HPCA IFFO1 IFT81
IGF2R IL1R1 ITPR1 KCNK15 KIFBP KIR2DS2 KRIT1 LAGE3 LRRC41 LSR MNAT1 MPP3 MSH6 MTCL1 MYL9 NALF2 NRP1 NRSN2 OXCT1 POP4 POU3F2 PPP2R5B PSMB10 PSME2 PWP1
RAB31 SACK1E ST3GAL5 STAT5B TAOK2 TGFBR2 TIMM17B TM4SF1 TOX4 TRAM2 TRAPPC6A TRPM3 WASF3 WBP1L ZC2HC1C ZNF10 ZNF821 ZNF862

Set: CPC009 MCF7 24H-BRD-K28366633-10.0
